CB-97-LV32_0.01uM
Homo sapiens, Harmonizome dataset NIBR DRUG-seq U2OS MoA Box Gene Expression Profiles

Dose=0.01uM, Piperine, MAO-B Inhibitors;MAO-A Inhibitors;ACAT Inhibitors targeting MAOA, MAOB, ACAT1 (Novartis, 638024)

Link: https://pubchem.ncbi.nlm.nih.gov/compound/638024
Set type: drug perturbation
Association: gene-drug perturbation associations by differential expression of gene following drug perturbation
Measurement: gene expression by RNA-seq

Increased expression (3):
- RNF181 (ring finger protein 181)
- RHOG (ras homolog family member G)
- CREG1 (cellular repressor of E1A stimulated genes 1)

Decreased expression (2):
LAMA1, TFG
